# GSE108919 0 V 1 CYCLOSPORINE HUMAN

Organism: Homo sapiens
Source: Enrichr library RummaGEO DrugPerturbations 2025
Set type: genes differentially expressed after treatment with a drug or compound
Resource: https://rummageo.com/

Up-regulated or higher (11):
AHNAK, CALR, DYNC1H1, HSP90B1, HYOU1, NUCB2, P4HB, PDIA3, PDIA4, PPIB, SRRM2

Study: GSE108919
